# HI-TOPK-032_SW 900

Organism: Homo sapiens
Source: Harmonizome dataset Tahoe Therapeutics Tahoe 100M Perturbation Atlas
Set type: drug perturbation
Association: gene-drug perturbation associations by differential expression of gene following drug perturbation
Measurement: gene expression by RNA-seq

HI-TOPK-032 perturbation in SW 900 cell line (Tahoe Therapeutics)

Increased expression (100):
HMGA2, ASPH, ITGA2, NRG1, ITGA1, HIPK2, FN1, DCBLD2, TMEM156, PTGS2, EXT1, CALM2, AHR, NPM1, GLIS3, NRP1, ATP2B1, EREG, NR3C1, RAI14, HSP90AA1, PLOD2, STC2, NTN4, LTBP1,
PLCB1, PARP14, SVIL, KCNQ5, PDE4D, FNDC3B, IFI44L, MCTP2, TMSB4X, RNF213, TFPI, IL6ST, OSMR, CDC42BPA, TTC28, CDH11, CRIM1, LIMCH1, CD55, SPATS2L, IFI16, FOXP1, TOP1, EFNA5, NPAS2,
SOX4, FNDC3A, ANTXR2, SRRM2, ARL6IP1, VEGFC, DOCK5, MAP1B, STAT1, SYT1, DST, YWHAZ, ANKRD28, ATXN1, MKI67, EIF2AK2, MKLN1, DUSP6, LRMDA, NRIP1, MAML2, HIVEP2, RAB31, CAMK1D, TXNIP,
SLC5A3, CAPN2, MAP3K5, SON, ELL2, ADAR, ZC3HAV1, CANX, SYNJ2, PRRC2C, NBEA, ARHGAP35, TMEM131, NAMPT, ANKRD11, NT5E, NHS, LMNA, ASPM, PXMP2, SPTBN1, CARD16, ERRFI1, AOPEP, ZC3H12C

Decreased expression (100):
GAPDH, PTMA, P4HB, FTL, FTH1, PABPC1, NDRG1, RPL35A, RPS6, VIM, TMSB10, MT2A, B2M, RBPJ, ERO1A, CXCL8, TPT1, RPS29, ENO2, POTEF, RPL37, RPS8, HSPA5, RPLP1, PEG10,
ACTG1, RPS20, RPS16, POLR2A, RPL31, LOC112694756, ZFP36L1, EIF1, SCD, RPS11, RPL11, LDHA, HILPDA, VMP1, RPL23, EGR1, RPL9, HSP90B1, RPS23, HMGA1, PKM, PGK1, RPS3, SOD2, RPL37A,
TMEM165, RPS25, SEPTIN7, FLNB, RPS14, RPS13, PIM3, COG5, ATP5F1B, RPS5, RPS12, RPL34, RAB1A, LGALS1, RAB7A, CTSD, RPS24, TAF15, GOLGA4, KDM5B, RPLP2, RPL7, RTN3, TOMM20, RPLP0,
CADM1, LRRC23, RPS27, QSOX1, HLA-B, RUNX1, RPL28, GLS2, DNAJC3, RPL38, KPNB1, PCBP2, SRSF11, RPL19, FOXO3, RPL5, RPL13A, EEF1G, COPA, RPS19, ARID4B, RAB6A, ZCCHC7, CHCHD2, MAP1LC3B
